# sulfadimidine

Organism: Homo sapiens
Source: DSigDB
Evidence: expression signature from Connectivity Map microarrays

Down in HL60 cells (9):
- LMAN1 (lectin, mannose binding 1)
- NUP98 (nucleoporin 98 and 96 precursor)
- MAPK14 (mitogen-activated protein kinase 14)
- MCM4 (minichromosome maintenance complex component 4)
- ERLIN1 (ER lipid raft associated 1)
- MFNG (MFNG O-fucosylpeptide 3-beta-N-acetylglucosaminyltransferase)
- COPA (coat protein complex I subunit alpha)
- PRP4K (pre-mRNA processing factor kinase PRP4K)
- GATD3 (glutamine amidotransferase class 1 domain containing 3)

Up in HL60 cells (5):
RPL37A, POLH, SIX3, CPN2, RPS11
